# AC-86-KF37_1uM

Organism: Homo sapiens
Source: Harmonizome dataset NIBR DRUG-seq U2OS MoA Box Gene Expression Profiles
Set type: drug perturbation
Association: gene-drug perturbation associations by differential expression of gene following drug perturbation
Measurement: gene expression by RNA-seq

Dose=1uM, Capzimin, Proteasome inhibitor targeting PSMD14 (Novartis, 126599606)

Increased expression (7):
MT1B MT2A MT1E MT1X MYL2 CLPTM1L C12orf57

Link: https://pubchem.ncbi.nlm.nih.gov/compound/126599606
